# BRD-K95760042_2512-0754_A375_6.0_h_10.0_um

Organism: Homo sapiens
Source: Harmonizome dataset LINCS L1000 CMAP Signatures of Differentially Expressed Genes for Small Molecules
Set type: small molecule perturbation
Association: gene-small molecule associations by differential expression of gene following small molecule perturbation
Measurement: gene expression by L1000 assay

Increased expression (14):
- 1060P11.3
- PRF1 (perforin 1)
- NID2 (nidogen 2)
- CD14 (CD14 molecule)
- NT5DC2 (5'-nucleotidase domain containing 2)
- GSTA4 (glutathione S-transferase alpha 4)
- SCGB2A2 (secretoglobin family 2A member 2)
- KLF4 (KLF transcription factor 4)
- CDKN2A (cyclin dependent kinase inhibitor 2A)
- TXNIP (thioredoxin interacting protein)
- AMIGO2 (adhesion molecule with Ig like domain 2)
- GJA1 (gap junction protein alpha 1)
- CLU (clusterin)
- IGKC (immunoglobulin kappa constant)

Decreased expression (10):
- ADD3 (adducin 3)
- ADGRG2 (adhesion G protein-coupled receptor G2)
- ALDOB (aldolase, fructose-bisphosphate B)
- CD52 (CD52 molecule)
- DACH1 (dachshund family transcription factor 1)
- HSPA1A (heat shock protein family A (Hsp70) member 1A)
- IGF1R (insulin like growth factor 1 receptor)
- LYPD1 (LY6/PLAUR domain containing 1)
- MSLN (mesothelin)
- RAB13 (RAB13, member RAS oncogene family)
